# Acetazolamide_NCI-H1792

Organism: Homo sapiens
Source: Harmonizome dataset Tahoe Therapeutics Tahoe 100M Perturbation Atlas
Set type: drug perturbation
Association: gene-drug perturbation associations by differential expression of gene following drug perturbation
Measurement: gene expression by RNA-seq

Acetazolamide perturbation in NCI-H1792 cell line (Tahoe Therapeutics)

Increased expression (100):
AKAP12, NAMPT, KDM2A, FAM13A, GOLGA4, OGA, RICTOR, ELL2, UBR5, HIF1A, HSPA5, RBM39, HSP90B1, KMT2C, KDM3A, UBA6, ARHGAP5, TRIO, PRRC2C, ATP13A3, JMJD1C, PRELID2, HSP90AB1, P4HA1, PDK3,
SMAD3, USP3, WAC, GPRC5A, CTNND1, PIK3C2A, SIK3, RIOK3, ZNF292, ITCH, LCOR, MAP3K2, PJA2, PPFIBP1, ESYT2, RBPJ, NFAT5, CNOT2, HNRNPA1, HELZ, PELI1, FNDC3B, NPEPPS, RBMS3, NGLY1,
UGCG, COPA, RAB8B, OS9, CD109, SPAG9, COG5, SETD5, PARD3, BIRC6, APP, PTPN12, ITGB1, WDR45B, ADD3, RB1CC1, FHIP1A, RNF145, ZFAND3, MINDY2, PIAS2, RUNX1, NPC1, PDIA3, DLG1,
CHD1, RAB1A, ELP2, BTAF1, TOP2B, PPP2R5E, AGFG1, ESCO1, CDC73, PCBP2, YEATS2, FLNB, CNOT4, PTPN14, MYOF, NPM1, SBF2, KANSL1, SEC23A, PAFAH1B1, GPAT3, NIPBL, ACTR2, WWTR1, ARRDC3

Decreased expression (100):
TMSB10 CXCL8 GAPDH VIM NRG1 EGR1 HMGA2 CDH13 IGFBP3 PHLDA1 P4HB FTH1 FTL GLCCI1 DPYD CD44 SERPINE2 TIMP1 MSRB3 DDIT3 PTGS2 CYP1B1 PITPNC1 RAD51B RPLP1
MAML3 CD55 GLIS3 PDE4D MYC CSGALNACT1 TGFB1 HMGA1 TPT1 PAPPA RPL35A NTN4 GNB1 RPL36 FOSB LOX EFNA5 EGFR TFPI2 NPAS2 AADAC EXOC4 ANTXR2 IFI6 CLMP
LRMDA ANKRD28 LOC102724023 ABL2 MYADM RABGEF1 NDRG1 IMMP2L MARCKS MAGI2 SCD STXBP5 FOS PTPRK THSD4 RPS19 EHBP1 FRMD4A IL1B TNNC1 ERN1 ALDH1A3 RPL37A S100A10 NFKBIZ
MCL1 ETV6 S100A6 PRG2 WLS RPL34 B2M HLA-B SEMA3A SAMD9 SOS1 RNF213 ATG7 MTSS1 RPL31 RPS6 PTPRB LOC112694756 GALNT18 MX2 IER3 ECE1 RPS29 BCAS3 FBN1
